Organism: Homo sapiens
Source: Harmonizome dataset CMAP Signatures of Differentially Expressed Genes for Small Molecules
Set type: small molecule perturbation
Association: gene-small molecule associations by differential expression of gene following small molecule perturbation
Measurement: gene expression by microarray

Increased expression (97):
ABCA7, ACACB, ADPRM, AGFG2, ANKRD12, ARHGAP10, ARTN, ASAP1-IT1, ATP13A3, BCL6, BMAL1, BTRC, C3orf52, CCNT2, CDC5L, CLN3, COBLL1, CTC1, DOK5, DTNA, DUSP9, EGLN2, EML3, ESR1, FAM174B,
FANCF, FAT4, FBXL15, FNDC3A, FZR1, H1-3, HIRA, HMOX1, HNMT, HTATSF1, IKZF5, IL1RAP, INTS6, ITGA6, KIAA1549L, LIG3, LMO7, LOC644450, LONP2, LPCAT3, LYPD3, MAGEF1, MATR3, MBTD1, MDFI,
METTL3, MT1F, MYL12A, NSD3, PAIP2B, PAN2, PDIA4, PGAP1, PIP5K1A, PLAAT4, PLCB3, PLK4, PTGES, PTP4A3, RAB2A, RAD52, RARS1, RFK, RHOBTB2, RNFT1, RPUSD2, RRN3, SCARB2, SEMA4D, SGSM3,
SLC30A1, SLC7A11, SPG7, SPHK2, STAM2, TAFAZZIN, TCAF1, TFAP4, TMEM121, TNFRSF25, TNS2, TREX1, TRIM29, TRMO, U2AF2, UBXN7, VPS13A, WDR76, WWOX, ZBTB38, ZNF329, ZNF408

Decreased expression (98):
- ABCA3 (ATP binding cassette subfamily A member 3)
- AGPAT3 (1-acylglycerol-3-phosphate O-acyltransferase 3)
- ALPK1 (alpha kinase 1)
- ANGEL1 (angel homolog 1)
- APH1B (aph-1B gamma-secretase subunit)
- ARSJ (arylsulfatase family member J)
- B4GALT2 (beta-1,4-galactosyltransferase 2)
- BICRA (BRD4 interacting chromatin remodeling complex associated protein)
- BMERB1 (bMERB domain containing 1)
- CA5BP1 (carbonic anhydrase 5B pseudogene 1)
- CATSPERZ (catsper channel auxiliary subunit zeta)
- CILK1 (ciliogenesis associated kinase 1)
- CIRSR (corepressor of RBPJ and splicing regulator)
- CLN6 (CLN6 transmembrane ER protein)
- CMKLR2 (chemerin chemokine-like receptor 2)
- CNPY3 (canopy FGF signaling regulator 3)
- CORO1A (coronin 1A)
- CWF19L1 (CWF19 like cell cycle control factor 1)
- CYP1A1 (cytochrome P450 family 1 subfamily A member 1)
- DCBLD2 (discoidin, CUB and LCCL domain containing 2)
- DDX60 (DExD/H-box helicase 60)
- DEAF1 (DEAF1 transcription factor)
- DHRS9 (dehydrogenase/reductase 9)
- DNMBP (dynamin binding protein)
- DZANK1 (double zinc ribbon and ankyrin repeat domains 1)
- EFNA3 (ephrin A3)
- ETV4 (ETS variant transcription factor 4)
- EXOC5 (exocyst complex component 5)
- FANCE (FA complementation group E)
- FKBP10 (FKBP prolyl isomerase 10)
- FKBP8 (FKBP prolyl isomerase 8)
- FSD1 (fibronectin type III and SPRY domain containing 1)
- FUT1 (fucosyltransferase 1 (H blood group))
- H4C11 (H4 clustered histone 11)
- HLX (H2.0 like homeobox)
- IL32 (interleukin 32)
- INPPL1 (inositol polyphosphate phosphatase like 1)
- IRF9 (interferon regulatory factor 9)
- KBTBD4 (kelch repeat and BTB domain containing 4)
- KPTN (kaptin, actin binding protein)
- MAP3K20 (mitogen-activated protein kinase kinase kinase 20)
- MED9 (mediator complex subunit 9)
- METTL25B (methyltransferase like 25B)
- MICAL1 (microtubule associated monooxygenase, calponin and LIM domain containing 1)
- MOGS (mannosyl-oligosaccharide glucosidase)
- MUM1
- MX1 (MX dynamin like GTPase 1)
- MYO1D (myosin ID)
- NALF1 (NALCN channel auxiliary factor 1)
- NOX5 (NADPH oxidase 5)
- OLFML2A (olfactomedin like 2A)
- OR7E47P (olfactory receptor family 7 subfamily E member 47 pseudogene)
- P3H1 (prolyl 3-hydroxylase 1)
- PAFAH1B2 (platelet activating factor acetylhydrolase 1b catalytic subunit 2)
- PILRB (paired immunoglobin like type 2 receptor beta)
- PIM2 (Pim-2 proto-oncogene, serine/threonine kinase)
- PLEKHB1 (pleckstrin homology domain containing B1)
- PLEKHF1 (pleckstrin homology and FYVE domain containing 1)
- PLEKHM2 (pleckstrin homology and RUN domain containing M2)
- POLH (DNA polymerase eta)
- PPBP (pro-platelet basic protein)
- PRICKLE3 (prickle planar cell polarity protein 3)
- PTK6 (protein tyrosine kinase 6)
- PTTG3P (pituitary tumor-transforming 3, pseudogene)
- RAB4B (RAB4B, member RAS oncogene family)
- RBM42 (RNA binding motif protein 42)
- RIN1 (Ras and Rab interactor 1)
- SCARA3 (scavenger receptor class A member 3)
- SCML2 (Scm polycomb group protein like 2)
- SGTA (small glutamine rich tetratricopeptide repeat co-chaperone alpha)
- SLC25A23 (solute carrier family 25 member 23)
- SLC29A2 (solute carrier family 29 member 2)
- SLC29A3 (solute carrier family 29 member 3)
- SLC2A6 (solute carrier family 2 member 6)
- SPATA2L (spermatogenesis associated 2 like)
- ST3GAL5 (ST3 beta-galactoside alpha-2,3-sialyltransferase 5)
- STK16 (serine/threonine kinase 16)
- TAF15 (TATA-box binding protein associated factor 15)
- TAGLN (transgelin)
- TH (tyrosine hydroxylase)
- TLN1 (talin 1)
- TMEM120B (transmembrane protein 120B)
- TMEM132A (transmembrane protein 132A)
- TMEM177 (transmembrane protein 177)
- TOP6BL (TOP6B like initiator of meiotic double strand breaks)
- TSC22D4 (TSC22 domain family member 4)
- TUBB2B (tubulin beta 2B class IIb)
- UNC119 (unc-119 lipid binding chaperone)
- USB1 (U6 snRNA biogenesis phosphodiesterase 1)
- XAB2 (XPA binding protein 2)
- XPNPEP3 (X-prolyl aminopeptidase 3)
- XRCC1 (X-ray repair cross complementing 1)
- ZBTB22 (zinc finger and BTB domain containing 22)
- ZNF276 (zinc finger protein 276)
- ZNF574 (zinc finger protein 574)
- ZNF747 (zinc finger protein 747)
- ZNF862 (zinc finger protein 862)
- ZSCAN16 (zinc finger and SCAN domain containing 16)

Set: metrifonate-1797
